# Genes Changed In Medulla Of 28 Week Old Atxn 1 154Q/2Q KI Mice Treated With ASO Vs Vehicle GSE114674

Organism: Homo sapiens
Source: Enrichr library HDSigDB Human 2021
Set type: gene signatures collected for Huntington's disease research
Resource: https://www.hdinhd.org/

Genes (999):
HTR1A, NFYA, LYZ, MALL, ARHGEF19, SLC25A18, QSOX2, CALB2, MME, MAP6D1, OR10AD1, SCD, BTG3, DBX2, SERPINB1, E2F2, APOD, PTCH1, CENPM, PAQR7, ST3GAL2, GCA, NPY4R, NEBL, LFNG,
BTBD17, ERBB3, MREG, SLCO3A1, ADCYAP1R1, OASL2P, MSMO1, TMCC2, PRPF6, SLC14A1, NKAIN4, BICD2, HS3ST2, FNDC5, CERK, CSDC2, SV2B, GRAMD2B, FGFR3, DDX17, FAM216B, LRRC75A, NFE2L3, GPD1, IGHG1,
TACR2, SH3BGRL, PLP1, RGCC, ARC, KIF13B, DECR1, NXPH4, KCNK13, MX2, LRRC71, ZNF488, ZFPM1, FADS1, FAM53B, DISP3, CLEC7A, CRYBB3, NAIP, KCTD14, RGS8, CSRNP1, CCK, CD14, ATL2,
HOXA1, TP63, BBS2, NUDT13, PLS1, ARSB, CIRBP, CREB3L2, PLD6, PROCA1, PLEKHA8, MEGF11, RASL10B, CUL7, SFXN5, CD82, PAQR6, AHCYL1, C2CD4D, YBX2, PLXNB1, NRARP, DUSP3, PSME1, MGAT5B,
SAXO4, POC1B-GALNT4, TTYH1, OTUD7B, TBC1D10B, TLCD3A, BHLHE41, RCOR3, VMAC, UOX, CSF3R, CPE, SERTAD2, TPPP, CD84, CENATAC, DERL3, PHTF1, IFIH1, TF, EDNRB, LCAT, SLC1A7, RBM3, TTPA,
CNOT10, HRH3, CD300C, TP53INP2, WRAP53, CRYBA2, FAM20C, SLC1A2, RGS6, GLUD1, LIMD1, HTR1B, PRSS35, OR2Y1, CDC23, GPT, AK4, IER5L, PLAU, MYH3, HOXD10, PGBD5, GRM3, CYP11A1, RABEP2,
CHP2, SYNE3, ANKRD27, MTARC1, GPR17, MYORG, TTLL8, STOML3, CAMKK2, SORCS2, NPL, SMYD1, CD38, MCF2L, LURAP1, PLA2G7, CDC42EP2, PDE8A, CPLX2, SLC41A1, MX1, PRKAG3, DDHD1, ARMCX5, TUBA8,
AIM2, WNT8B, CD2AP, GGT6, SERPINF2, DHTKD1, SSBP1, PPP1R3C, C1QL1, IGF1, CDHR3, TMEM273, IL33, AQP4, RFT1, EVA1A, OR2V1, RMND1, IFFO1, S100A9, CDKN1C, DDB1, SNX22, VSIR, NTRK2,
RAB7B, EPN2, LRP2, TARM1, LY86, PPP2R2C, GALNT4, GASK1A, ENHO, WNT7B, TSPAN2, RIOK1, HOXA7, FCGR2A, ABCC1, AGT, SLC26A3, CABLES1, FGFR2, SLC6A4, ABHD3, IGFBP5, MYOC, CYP4F3, TRIM59,
ELOVL6, BMI1, DLX2, FZD5, MCF2, MROH3P, KIF5A, ADRA2A, F3, AK4P3, PCDHAC1, ANAPC5, NMNAT2, ACOT1, GON7, MYO1F, TMEM151B, INTS2, TMEM229A, DAO, PLCB2, RASSF2, NPPC, FARP1, GPR37L1,
CPNE7, APLP2, GJB6, ZFP28, POLR2A, GAMT, KLK8, CHI3L1, GNB4, PROB1, FCRL2, DERA, TCF12, CD68, PDLIM2, KCNN2, RAB37, SEC24D, CDH22, TAFA1, MAL, TESK2, SNHG18, ALDH1A1, FCGR2B,
THRSP, TCFL5, DPY19L1, RHOQ, EPX, STAC, C1QA, TEF, DMP1, NR1D2, TGFB3, CTSS, ALS2CL, ZNF512B, OPN3, CIDEB, EDA2R, ADSS1, STC1, CCDC184, ABCB1, GFOD1, GPC5, ST8SIA2, NMI,
RBBP8, LCTL, SMOC1, HLF, IL17RB, MBLAC2, SERPIND1, MYBL1, SPATA13, PCP4, CCDC33, ARHGAP9, REST, SFMBT2, CCDC78, IGHG3, QDPR, RTN4R, SLC25A22, EFHD2, FMNL1, KLHDC8A, CYB5R2, STYK1, PRKN,
TRAK1, CCDC85C, PKP1, DCAF12, FBXW7, GSTM2, TPRKB, NOS2, CFAP57, IGHG2, NTM, SGPP2, TLCD3B, THSD1, PRR18, CDHR4, GAREM2, GPI, ACSS1, STXBP2, TFDP2, MT2A, GALNT10, DLL1, ERCC3,
ARHGAP11A, ATP1B2, AXIN1, GNA12, CHST1, CACNA1I, DHDH, TSPAN7, CHST2, CCDC122, NPTX2, IGHM, LILRB1, NTRK1, SNX7, ICAM4, HYI, RAPGEF3, LAD1, RAP1GAP2, CORO2B, ASRGL1, CMKLR1, PHACTR4, TRAP1,
CPNE3, MPEG1, LILRB2, CHCHD7, ITGB2, KIRREL3, SLC4A4, CENPE, HOXD9, PRNP, METRN, IL17B, ZNF687, PADI2, ITIH3, ITGAX, LYG2, VAV1, HEY1, CDC42EP4, KCNJ10, PID1, RASAL3, RHOG, SLC20A1,
DNAH5, KCTD3, SRSF5, RCN2, CLDN11, CITED1, CDK19, HACD2, MMP15, TMEM47, SLC66A1, KCNN1, KCNC1, GPR50, PRR29, MMP17, FJX1, RNASE1, CLDN7, C1QB, LRRC8A, TRIL, AFAP1, BAALC, MDGA1,
TST, VPS11, GRM4, ATP1A2, NHLRC4, TRIM25, SRL, PARP12, HCN2, PLA2G4A, PAQR8, KLK6, SUN1, MFSD2B, GCH1, IL1RAP, ASIC1, ELOVL2, NXPH3, AHRR, GDNF, GPR26, ANKRD63, PPP1R1C, MAB21L1,
ADAP1, KCNIP3, ST3GAL4, SIRT1, ACAT2, KIF5C, APOE, RAB15, CRH, CBX8, AASS, KCNJ16, TET2, IRAK1, SLC25A25, CASTOR1, HSD11B1, MMP12, GABRR2, SLC67A1, TMEM50B, CD48, RAG1, EGF, STAT6,
GCNT1, SCRT2, SLC24A4, NETO2, GDPD2, ACOT11, RRM2, KCTD17, MTSS2, NAT8B, CBS, CNGA1, SDC3, CYP4F12, PCDH8, FASTKD2, USP11, CMTM5, NT5M, P2RY6, DESI1, CLSPN, SMAD7, NPEPPS, PMM2,
PKLR, GRM2, ACSL6, ACY3, PRIMA1, GPAM, RBM11, AFM, GPR88, DOCK8, RIDA, GAL3ST1, ABCC12, DIO2, SPP1, CALCA, USP41P, EML1, ADRA2C, CDKN1A, CST7, CLMN, SLC14A2, TEAD3, NWD1,
VWA1, UBE2QL1, PLPP2, CIPC, CYTH4, MICALL1, SLC1A4, COMMD3-BMI1, GRIFIN, ATP11A, ST3GAL1, THEM4, SRPX, HTRA1, FAM20A, SPSB4, FNBP1, PLEKHO2, STOM, CYP4F11, FRMD8, PYCR1, IRF8, C1QC, ACADM,
SPG7, ANP32E, PAX3, TBC1D16, BTBD16, ZNF852, ADPRM, ENDOU, DMKN, FGFR4, QKI, FAH, MID1IP1, CFAP100, ZNF250, LYPD1, ACSL3, DMRTC1B, PLPP3, INTS6L, SH3PXD2B, GNA13, HFE, FBLN7, NES,
SLC34A3, KCNJ12, MTRFR, LIN7A, DIO1, SLC35B3, TMT1A, CREB3L4, SLC6A8, EPOP, HRH1, TNFAIP2, BCAN, DHCR7, FNBP4, MFNG, CNIH3, USP53, TMEM182, ITK, RARRES1, ARHGEF37, SLC2A9, ALDH3B1, ELF5,
ELOVL1, TLCD1, TIFAB, ACVR1C, SOX21, PITPNC1, IGDCC4, PMP22, ATL3, IGHG4, CCDC190, SEC14L2, RASD1, PIK3C2B, MOBP, FAM131C, ACOT2, MVD, ASPA, FEV, GCHFR, ERBIN, LPL, ADA, IFIT1B,
KCTD21, TLR7, MRO, TMEM254, P2RX4, CTXND1, PLCXD2, CCDC121, TRPV6, CNTFR, KCNJ18, TTYH3, IFIT1, IL12RB1, UNC5B, ITPKB, PI15, LPIN3, TYRO3, NPAS1, SACK1F, DDAH1, NUF2, MFHAS1, PTPRC,
MIF4GD, SH3GLB1, SEMA7A, NUAK1, ANKRD13A, SPARC, SFT2D2, TSBP1, ADAMTS9, CHDH, TEKT2, LILRA1, CD24, TMC6, KCNG4, RIMS4, TMEM229B, MPHOSPH6, SH3BP5L, NFAM1, IP6K2, IST1, HERC6, EFHD1, LILRA3,
ADORA1, NCKAP5, GSG1L, PACS2, ADM, NFYB, FAAH, TMC3, SLC6A9, NQO1, ZNF408, TMPRSS5, ZFP64, LILRA6, QSOX1, HTR1D, ETHE1, NUDT6, IPPK, RHOBTB2, AMHR2, GSTM1, BHLHE40, EPHA2, DIRAS2,
FADS2, SLC11A1, GTF2A1, LAPTM5, CYP51A1, UCMA, RFC3, RNF43, CBLN4, ENTPD2, MEIOSIN, ZFAS1, ASPG, HNMT, EIF2AK2, SH3BP2, SATB2, PIGS, GID4, SEL1L3, MMD2, JPH4, TRIM56, ARHGAP18, TPH2,
LNX1, SDC4, PHLPP1, ARSG, THBS3, GRN, MTHFD2, RASAL1, CPA5, HFM1, MNDA, TNFRSF13C, TSC22D3, TAFA4, PARP4, CRIPTO, DENND2B, CENPO, CD46, UFD1, NDUFAF6, DGLUCY, DRC12, SYCP3, FAM221B,
SSBP3, SLC60A2, OLFM1, LLGL1, ZKSCAN7, PPP1R9B, SLC7A10, SLC75A1, TREM2, LILRA2, FCGR2C, UGT8, DDIT4L, DDX60, MARCHF11, MTFR2, SSTR2, NR1D1, LIX1, TNFAIP6, VPS37B, FAM107A, TEKTL1, KCNC4, FABP5,
GJC3, S1PR3, ACAD9, LIX1L, FIRRE, KLHL35, TRIM7, CCND2, MT1X, LRAT, LRRC4B, LRP4, CPOX, PKP4, C3, SACK1D, DCAF15, ETNPPL, PMAIP1, OR10V1, DIAPH2, FEZF2, PHKB, DRD2, SLC45A3,
FOXN3, SND1, PSD2, PIGA, TGIF2, PHYHIPL, DLX1, SPIN4, XIRP1, PHKA1, KCNA6, NAALADL2, GPRC5B, DEPDC1B, USP18, NOX4, ST6GALNAC3, CYTH1, LGI4, MARCO, NUPR2, ADAMTSL4, TSPAN15, BRCA1, ILRUN,
CBX4, MAGEL2, PLEKHA8P1, CBX6, TMEM212, ZBTB1, COL9A2, ATXN1, LIF, RPP25, PAQR4, PWWP2B, S1PR1, GREB1, TPBGL, BACE1, SLC22A3, IGSF21, MDFI, SGPP1, LPO, TESC, FAM171A2, IRF2BPL, SYN2,
PCDH15, TMC7, FAM78A, KCNJ11, RNF114, RAPGEF5, SNRK, NGEF, PHKG1, CABP7, SPAG5, GPR139, GLUL, NNAT, TIMP4, HOXB9, CCDC112, SOX8, FABP5P3, KCNK10, CYP4F2, EFCAB14, LIN28B, PLPP4, TMOD1,
FAM78B, SPARCL1, CEROX1, BARX1, PM20D1, PARPBP, YPEL2, NUP50, ABCD2, SCAP, FAM219B, IP6K3, LY6G6E, GALNT9, SRD5A3, FUBP3, GFAP, ADARB1, ZKSCAN2, PNOC, SACK1B, CEBPA, VPS51, SMIM32, SFRP5,
POC1A, IDH2, SCAMP5, DPH7, TRNP1, NINJ2, ARHGEF26, KCNJ9, LGALS4, INSYN1, FKBP14, PMEPA1, ANXA5, PYHIN1, IVNS1ABP, DBP, SLC66A3, ACSS2, TAF13, SMOX, XPA, NPY4R2, GSTM5, NECTIN1, TLN1,
NTSR2, SHISA4, IRGM, UBL4A, SYPL2, CRTAC1, PLEKHM2, STIM1, DUSP19, LINGO1, LRIG1, FRMD8P1, GLUD2, LILRA4, ALDOC, CPNE9, ADAMTS2, SCRG1, GJA1, SYT7, DMRTC1, NAT8, SLAIN1, NUAK2, SGCB,
SCG5, C1QL2, FAM178B, KCNMB1, SDS, KCTD5, CLDN14, ALDH3B2, MFAP3L, JMJD7, RXRG, EPS8, PSAT1, LTA4H, SEPTIN5, ZMPSTE24, SLC25A16, EXTL1, CA2, PPL, WNT3, COBLL1, LASP1, FXYD3, ELMO2,
LY9, RIOX2, NCAN, DNAH10, HIP1R, PRORSD1P, C3AR1, AOC1, NDRG2, EFHC2, ADAM1A, ASIC4, LMO1, FA2H, FAM227B, PRR14, CARHSP1, CCDC89, SPAG6, CRIPTO3, SLC6A11, PIWIL2, LILRB5, PEX5L

Study: GSE114674
